# CPC003 PC3 24H-telmisartan-10.0

Organism: Homo sapiens
Source: Enrichr library LINCS L1000 Chem Pert
Set type: genes differentially expressed after treatment with a drug or compound
Resource: https://clue.io/

Up-regulated or higher (20):
- AHNAK (AHNAK nucleoprotein)
- ARID1A (AT-rich interaction domain 1A)
- ARID4A (AT-rich interaction domain 4A)
- ATF1 (activating transcription factor 1)
- CDC40 (cell division cycle 40)
- CEP164 (centrosomal protein 164)
- COPZ2 (coat protein complex I subunit zeta 2)
- DCAF8 (DDB1 and CUL4 associated factor 8)
- DNASE1L1 (deoxyribonuclease 1 like 1)
- EBAG9 (estrogen receptor binding site associated antigen 9)
- GATA1 (GATA binding protein 1)
- GNAI3 (G protein subunit alpha i3)
- HEBP1 (heme binding protein 1)
- HNRNPH3 (heterogeneous nuclear ribonucleoprotein H3)
- HOMER2 (homer scaffold protein 2)
- IQSEC3 (IQ motif and Sec7 domain ArfGEF 3)
- NOX5 (NADPH oxidase 5)
- NPM1 (nucleophosmin 1)
- PPP1R17 (protein phosphatase 1 regulatory subunit 17)
- SZRD1 (SUZ RNA binding domain containing 1)

Down-regulated or lower (4):
- IFNA2 (interferon alpha 2)
- TBC1D9 (TBC1 domain family member 9)
- KCNK5 (potassium two pore domain channel subfamily K member 5)
- ASPN (asporin)
